Silenced gene: TMX1
Species: Homo sapiens
Database: CM4AI KOLF21J CRISPRi Gene Perturbation Atlas, Harmonizome

Up-regulated genes (279):
CDH18 PHYHIPL SMIM30 HAL MESP1 CPQ PCDHB4 LMNTD2 IRF8 NSG2 MT1M FUT3 C19orf73 EFCAB9 PLCXD3 HHEX ATP2B3 OCSTAMP SMIM17 CTSF CCNI2 NTN1 MS4A13 ZC2HC1B MYO1G
ADGRG1 SAMD15 SPAAR LOC107986837 NPY2R ADAM29 SPACDR CCDC141 PIERCE2 IFITM10 OXT CYP17A1 SYDE2 SLC35A2 MYL4 HTRA3 REP15 ASB14 SDS TBXA2R NUTM2A RHEX ZNF563 UNC13A TMEM236
RNF148 TEX46 SZRD1 GBX2 GCOM1 UPF3B MT1G SPAG6 GATA3 ADTRP C11orf96 CD48 OR51M1 GPX6 CLEC19A ASIC4 CALR3 PTGR2 HPD UBLCP1 KLK4 C1orf87 SHE CALHM5 MAT1A
ROBO4 TBC1D5 C9orf152 AANAT NPIPA9 PI15 ALPK2 CCDC166 KCNJ4 BTG1 USH1G OR52A5 MR1 SARAF POTEF KCNE4 OR2AJ1 KCNJ2 GDPD3 RNASE1 HHLA2 CD37 PKP4 STOML1 CIMAP1B
CER1 SLC22A10 SMYD1 MYNN GALR3 OR10G4 SMLR1 H2AC1 HES4 ZNF492 MRPL53 PPP1R3C EIF4E1B GRK7 LRRC26 MIMS2 RGPD3 GBP3 TAF5 F2RL2 OR52E5 AHCYL2 GREM2 OR2V2 TBCC
PITX2 FOS UCP1 RSPH10B2 MYH15 BTNL9 FMOD CDKN2A F7 RAI14 MAP3K7CL TCL1B NPIPB15 TWIST1 PTOV1 MEFV NPIPA6 BTBD19 WNT4 PRSS50 RORC OR4M2 HBZ SELE PLN
CFAP44 PKM WNT9B VSTM2A BTNL8 CPLANE2 GSDMA TBC1D10C ARTN TMEM88 CCDC154 ABCG5 CCDC134 CEP135 RBMS2 CFAP119 ZC3H12B SIX2 SLC26A7 MYOZ2 ERN2 DPEP2NB PHACTR4 SH2D7 PPP1R14C
GJA9 BCL2 ANKRD44 ANGPTL3 CAMP ITSN2 NKX6-3 CPHXL2 RGPD5 TRIM73 GOLGA6C CYSLTR1 SNX31 PPP1R14D BMPR2 FGF18 GNA15 C11orf91 G6PC3 DUSP29 RYBP LDB3 PDE1B OR56A3 SNX19
DND1 GPR52 WDR38 TGM2 ASB10 RUNDC3A SLC6A20 FMO2 DMTN TBX22 PDZRN4 C20orf204 PLSCR1 CDCA5 WNT11 PSMC3 SLC7A11 RCSD1 ASB12 MIF4GD LEF1 CIB3 ARHGEF15 USP53 PEX11B
SLC23A3 AMT TEX52 PAPLN ZNF441 NUP93 CPNE6 DAO ZNF99 SLC46A1 ADGB CERCAM HMSD CDHR5 KCNH4 CXCR6 ZNF436 CLEC4G RRH BHLHA15 ADGRE3 ZIC4 BCAN SMIM31 UNC5D
RUFY4 OTX1 SIGLEC15 BMP2 DRICH1 ZNF438 NOTCH2NLR KNG1 NPIPA8 PARP15 TMIE DNAAF6 NMBR FAHD2B OIT3 PTGER1 AASS MAB21L1 APOD VRTN NDUFA9 COXFA4L2 HABP4 CFAP107 ETNPPL
MYH13 PREP FNDC11 NNMT
